Organism: Mus musculus
Source: Enrichr library HDSigDB Mouse 2021
Set type: gene signatures collected for Huntington's disease research
Resource: https://www.hdinhd.org/

Genes (427):
Ncald, Ptprt, Atf6, Homer1, Kcnv1, Nxph3, Necab3, Sipa1l1, Lynx1, Cacnb3, Lpcat4, Pld3, Rtn4r, Opcml, Npnt, Gas7, Myo3b, Ccn1, Dusp1, Nrgn, Kcnh1, R3hdm1, Cap2, Hmgcr, St8sia3,
Synpo, Tmem132b, Zbtb18, Arap2, Hlf, Rspo2, Anks1b, Erf, St6gal2, Atp2b2, Rassf3, Plxnd1, Chrm3, Gpd1, Ppp1r1a, Kcnab1, Hmgcs1, Osbpl1a, Bnip3, Atp2b1, Psd, Rapgefl1, Lmo4, Per1, Gpr83,
Tbc1d8, Septin5, Hsd11b1, Ptpn7, Dnajc21, Phf24, Doc2a, Cacna2d3, Slc8a2, Fst, Lzts3, Drd1, Kcnq5, Prss35, Pknox2, Glt8d2, Etv5, Mctp1, Id2, Slmap, Wnt9a, Igfn1, Rasd2, Igsf9b, Kcnj4,
Gabra4, Slc39a10, Sgtb, Elmod1, St3gal5, Atp11b, Camk2a, Kcnh3, Luzp2, Jcad, Prkce, Asap1, Neto1, Vipr1, Pitpnm3, Oprd1, Synpr, Gpr26, Dgkz, Egr2, Dio2, Pter, Dpf1, Chgb, Ddn,
Egr3, Fbxl16, Ttc19, Fhl2, Prmt8, Traip, Ccn2, Tafa1, Dbp, Qtman, Lrrk2, Serpini1, Mapk6, Ryr1, Ctxn1, Robo3, Sgk1, Fbxw7, Pmepa1, Sytl2, Drd2, Arhgef9, Dgkh, Camk2n1, Scube1,
Pde10a, Scn4b, Ntm, Ppp2r2a, Akap5, Inka2, Camkk2, Cdk17, Bhlhe40, Klf10, Rgs9, Gsg1l, Syt2, Obscn, Rtn4, Ppp2r2c, Ap1s1, Adcy1, Ppp3r1, Tbc1d30, Cap1, Acvr1c, Fam81a, Cacng3, Kctd17,
Gria3, Erbb4, Ptn, Asphd2, Pex5l, Diras2, Coch, Dgkb, Rasl10a, Net1, Scg3, Fos, Kif5c, Nrep, Snn, Atl2, Rhobtb2, Camk4, Rragd, Camk1g, Dpy19l1, Kcnq3, Kcnh4, Hivep2, Vps29,
Neto2, Mat2b, Snap25, Fmr1, Ephx4, Dkkl1, Pdyn, Rph3a, Etv1, Ptk2b, Plk5, Tef, Arhgef2, Strn, Hrk, Cdh9, Calm1, Sik1, Nr4a3, Atp2a2, Rasgef1b, Ngef, Mast3, Rgs7, Stard8,
Acvrl1, Ciart, Arl4d, Baiap2, Cacnb1, Adcy5, Fat3, Pcp4, Fam43a, Stk32c, Clspn, Gabrd, Camkv, Rgs2, Kcnip3, Chrm4, Cpne9, Arpp21, Gpm6b, Trib1, Kalrn, Kcnip2, Glce, Arpp19, Lrrc10b,
Lamp5, Pradc1, Skil, Slc1a2, Mal2, Malat1, Fut9, Bsn, Dusp14, Spata2l, Rgs11, Fam131b, Cplx2, Rasl11b, Ppp3ca, Fdft1, Egr1, Ppp1r9a, Arhgap32, Camkk1, Cyp26b1, Sema7a, Npy, Gpcpd1, Stac2,
Nptn, Adora2a, Them6, Prss23, Fam163b, Cabp1, Galntl6, Abi3bp, Zmat2, Tspan7, Npas4, Asb11, Vip, Rbfox1, Rab40b, Cdkl5, Mtpn, Tyro3, Phactr1, Chn1, Klf9, Itga9, Phyhip, Wasf1, Adcy2,
Arhgap15, Rasgrp2, Igfbp4, Alas2, Lingo1, Otulinl, Enc1, Armc1, Nr4a1, Extl1, Htr1b, Dclk1, Septin11, Camk1d, Gnb5, Plk2, Tesc, Pcsk2, Hkdc1, Pak5, Cdk5r2, Erc2, Josd1, Per3, Mmd,
Nr1d1, Btbd10, Tmod1, Tlk1, Junb, Osbpl8, Cd34, Ier5, Sla, Gpr158, Kcnb1, Btg2, Dusp6, Ddit4l, Cadm2, Ano3, Abi2, Inhba, Necab1, Syt1, Foxp1, Grin2a, Dock3, Syt16, Mapk1,
Efhd2, Arel1, Slc24a2, Mef2c, Cracdl, Hrh3, Apold1, Epop, Penk, Sorbs2, Klf2, Tspyl5, Pde1b, Hpca, Kcnk2, Cd4, Hipk4, Pdp1, Fosl2, Calm2, Smoc2, Gcnt2, Prkcb, Septin7, Sstr2,
Rbfox3, Tiam2, Adora1, Syndig1l, Rxfp1, Rasgrp1, Itpr1, Cnr1, Coq10b, Ttc9b, Baalc, Cplx3, Camk2b, Nptxr, Trim23, Ppp1ca, Cacnb4, Kctd6, Nr4a2, Gprin3, Ankrd33b, Tmem121b, Chrm1, Usp2, Ccsap,
Krt222, Trbc1, Prickle1, Klf16, Plxdc1, Actn2, Syt12, Prrt2, Plcb1, Hecw2, Garnl3, Gask1b, Pamr1, Rin1, Itpka, Nckap1, Rgs14, Zfyve28, Robo2, Oprk1, Olfm1, Ivns1abp, Spry2, Cnksr2, Myt1l,
B3galt2, Inf2, Ppp4r4, Arc, Htr2a, Rgs7bp, Sort1, Rasgef1a, Dlgap1, Gadd45a, Adam23, Sec14l1, Kcnh7, Arhgap10, Trank1, Atp1a1, Gcnt4, Rgs4, Kctd1, Actr3b, Btbd8, Vmp1, Tnnc1, Myl4, Nr1d2,
Lrrc8b, Mgll

Gene list: Genes Up-Regulated In WT Vs R6/1 Both Treated With AAV2/1-control GSE139847
Study: GSE139847
